Organism: Homo sapiens
Source: Enrichr library LINCS L1000 Chem Pert
Set type: genes differentially expressed after treatment with a drug or compound
Resource: https://clue.io/

Up-regulated or higher (110):
- AAK1 (AP2 associated kinase 1)
- AARS1 (alanyl-tRNA synthetase 1)
- AASS (aminoadipate-semialdehyde synthase)
- ABCC6 (ATP binding cassette subfamily C member 6)
- ABI2 (abl interactor 2)
- ACD (ACD shelterin complex subunit and telomerase recruitment factor)
- ACTB (actin beta)
- AGPAT5 (1-acylglycerol-3-phosphate O-acyltransferase 5)
- ALG12 (ALG12 alpha-1,6-mannosyltransferase)
- ANO10 (anoctamin 10)
- ATP6V0E1 (ATPase H+ transporting V0 subunit e1)
- BAHCC1 (BAH domain and coiled-coil containing 1)
- CD33 (CD33 molecule)
- CEND1 (cell cycle exit and neuronal differentiation 1)
- CEP76 (centrosomal protein 76)
- CLPX (caseinolytic mitochondrial matrix peptidase chaperone subunit X)
- CMAHP (cytidine monophospho-N-acetylneuraminic acid hydroxylase, pseudogene)
- CPD (carboxypeptidase D)
- CRYGA (crystallin gamma A)
- CRYGB (crystallin gamma B)
- CRYGC (crystallin gamma C)
- CXCR4 (C-X-C motif chemokine receptor 4)
- CYBB (cytochrome b-245 beta chain)
- DEFB1 (defensin beta 1)
- DNMT1 (DNA methyltransferase 1)
- DNTTIP2 (deoxynucleotidyltransferase terminal interacting protein 2)
- EFCAB11 (EF-hand calcium binding domain 11)
- EIF1AX (eukaryotic translation initiation factor 1A X-linked)
- ELOC (elongin C)
- EPAS1 (endothelial PAS domain protein 1)
- EPB41L1 (erythrocyte membrane protein band 4.1 like 1)
- EPM2A (EPM2A glucan phosphatase, laforin)
- EPS8 (EGFR pathway substrate 8, signaling adaptor)
- ERO1A (endoplasmic reticulum oxidoreductase 1 alpha)
- FAM193B (family with sequence similarity 193 member B)
- FASTKD5 (FASTK mitochondrial RNA regulator 5)
- GAPDH (glyceraldehyde-3-phosphate dehydrogenase)
- GUF1 (GTP binding elongation factor GUF1)
- HLA-DRA (major histocompatibility complex, class II, DR alpha)
- HMGA2 (high mobility group AT-hook 2)
- HNRNPA3 (heterogeneous nuclear ribonucleoprotein A3)
- HS3ST3A1 (heparan sulfate-glucosamine 3-sulfotransferase 3A1)
- HUNK (hormonally up-regulated Neu-associated kinase)
- HUS1 (HUS1 checkpoint clamp component)
- IDH3G (isocitrate dehydrogenase (NAD(+)) 3 non-catalytic subunit gamma)
- INO80B (INO80 complex subunit B)
- INPP5B (inositol polyphosphate-5-phosphatase B)
- IPO9 (importin 9)
- IPPK (inositol-pentakisphosphate 2-kinase)
- IQSEC3 (IQ motif and Sec7 domain ArfGEF 3)
- ITCH (itchy E3 ubiquitin protein ligase)
- ITGA4 (integrin subunit alpha 4)
- ITGB1BP1 (integrin subunit beta 1 binding protein 1)
- JMJD7 (jumonji domain containing 7)
- JUN (Jun proto-oncogene, AP-1 transcription factor subunit)
- KCND3 (potassium voltage-gated channel subfamily D member 3)
- KCNQ2 (potassium voltage-gated channel subfamily Q member 2)
- KDM4B (lysine demethylase 4B)
- KDM5B (lysine demethylase 5B)
- KIAA0509
- KIAA0894
- LAIR2 (leukocyte associated immunoglobulin like receptor 2)
- LETM1 (leucine zipper and EF-hand containing transmembrane protein 1)
- LHCGR (luteinizing hormone/choriogonadotropin receptor)
- LILRA5 (leukocyte immunoglobulin like receptor A5)
- LOC145678
- LPAL2 (lipoprotein(a) like 2 (pseudogene))
- LPGAT1 (lysophosphatidylglycerol acyltransferase 1)
- LTBP4 (latent transforming growth factor beta binding protein 4)
- MARS1 (methionyl-tRNA synthetase 1)
- MLEC (malectin)
- MPZL1 (myelin protein zero like 1)
- NPBWR2 (neuropeptides B and W receptor 2)
- NPEPL1 (aminopeptidase like 1)
- NPY4R (neuropeptide Y receptor Y4)
- NRIP3 (nuclear receptor interacting protein 3)
- NRP2 (neuropilin 2)
- NRXN2 (neurexin 2)
- OGT (O-linked N-acetylglucosamine (GlcNAc) transferase)
- P2RX5 (purinergic receptor P2X 5)
- PATJ (PATJ crumbs cell polarity complex component)
- PGGT1B (protein geranylgeranyltransferase type I subunit beta)
- PHKA1 (phosphorylase kinase regulatory subunit alpha 1)
- PKLR (pyruvate kinase L/R)
- PLEKHH3 (pleckstrin homology, MyTH4 and FERM domain containing H3)
- PMP22 (peripheral myelin protein 22)
- PPFIBP2 (PPFIB scaffold protein 2)
- PPIA (peptidylprolyl isomerase A)
- RASGRP2 (RAS guanyl releasing protein 2)
- REEP4 (receptor accessory protein 4)
- RPA1 (replication protein A1)
- RREB1 (ras responsive element binding protein 1)
- SFRP1 (secreted frizzled related protein 1)
- TAF1D (TATA-box binding protein associated factor, RNA polymerase I subunit D)
- TAOK2 (TAO kinase 2)
- TAPBPL (TAP binding protein like)
- TBC1D1 (TBC1 domain family member 1)
- TGM1 (transglutaminase 1)
- TMCO1 (transmembrane and coiled-coil domains 1)
- TNFRSF11B (TNF receptor superfamily member 11b)
- UCP3 (uncoupling protein 3)
- USP15 (ubiquitin specific peptidase 15)
- WASHC3 (WASH complex subunit 3)
- ZNF329 (zinc finger protein 329)
- ZNF84 (zinc finger protein 84)
- ZNF93 (zinc finger protein 93)
- ZNRF4 (zinc and ring finger 4)
- ZP2 (zona pellucida glycoprotein 2)
- ZRSR2 (zinc finger CCCH-type, RNA binding motif and serine/arginine rich 2)
- ZWINT (ZW10 interacting kinetochore protein)

Down-regulated or lower (53):
- ABHD2 (abhydrolase domain containing 2, acylglycerol lipase)
- ABHD5 (abhydrolase domain containing 5, lysophosphatidic acid acyltransferase)
- ACYP2 (acylphosphatase 2)
- ADCK2 (aarF domain containing kinase 2)
- AICDA (activation induced cytidine deaminase)
- AQP1 (aquaporin 1 (Colton blood group))
- ARID1A (AT-rich interaction domain 1A)
- ARRB2 (arrestin beta 2)
- ASAP3 (ArfGAP with SH3 domain, ankyrin repeat and PH domain 3)
- ATG3 (autophagy related 3)
- ATP2A3 (ATPase sarcoplasmic/endoplasmic reticulum Ca2+ transporting 3)
- ATXN7L1 (ataxin 7 like 1)
- BABAM2 (BRISC and BRCA1 A complex member 2)
- BMP15 (bone morphogenetic protein 15)
- BTC (betacellulin)
- CACNB1 (calcium voltage-gated channel auxiliary subunit beta 1)
- CALM1 (calmodulin 1)
- CDH4 (cadherin 4)
- CHD7 (chromodomain helicase DNA binding protein 7)
- CIB2 (calcium and integrin binding family member 2)
- CLDN7 (claudin 7)
- CNOT4 (CCR4-NOT transcription complex subunit 4)
- CSPG4 (chondroitin sulfate proteoglycan 4)
- CTNNA1 (catenin alpha 1)
- DHRS12 (dehydrogenase/reductase 12)
- DLEC1 (DLEC1 cilia and flagella associated protein)
- DNAJC4 (DnaJ heat shock protein family (Hsp40) member C4)
- DNAJC9 (DnaJ heat shock protein family (Hsp40) member C9)
- DPYD (dihydropyrimidine dehydrogenase)
- DSCR4 (Down syndrome critical region 4)
- ELOVL6 (ELOVL fatty acid elongase 6)
- EPHA7 (EPH receptor A7)
- EPRS1 (glutamyl-prolyl-tRNA synthetase 1)
- ERBIN (erbb2 interacting protein)
- GINS1 (GINS complex subunit 1)
- GM2A (ganglioside GM2 activator)
- GP2 (glycoprotein 2)
- GPATCH8 (G-patch domain containing 8)
- GTF2E2 (general transcription factor IIE subunit 2)
- HCG4 (HLA complex group 4)
- HCG4B (HLA complex group 4B)
- HOXA6 (homeobox A6)
- HPCAL4 (hippocalcin like 4)
- IGFBP1 (insulin like growth factor binding protein 1)
- IPO13 (importin 13)
- KDSR (3-ketodihydrosphingosine reductase)
- NEDD4L (NEDD4 like E3 ubiquitin protein ligase)
- PPP1R17 (protein phosphatase 1 regulatory subunit 17)
- PTPN1 (protein tyrosine phosphatase non-receptor type 1)
- PUM2 (pumilio RNA binding family member 2)
- RASGRF1 (Ras protein specific guanine nucleotide releasing factor 1)
- RNH1 (ribonuclease/angiogenin inhibitor 1)
- TLR4 (toll like receptor 4)

Set: CPC012 HA1E 6H-BRD-A67438293-10.0
